Organism: Homo sapiens
Source: Harmonizome dataset CMAP Signatures of Differentially Expressed Genes for Small Molecules
Set type: small molecule perturbation
Association: gene-small molecule associations by differential expression of gene following small molecule perturbation
Measurement: gene expression by microarray

Increased expression (100):
- RNF2 (ring finger protein 2)
- CASP2 (caspase 2)
- CAMK4 (calcium/calmodulin dependent protein kinase IV)
- KPLCE (KPRP N-terminal and LCE C-terminal like protein)
- GAS6 (growth arrest specific 6)
- TMT1A (thiol methyltransferase 1A)
- EGFR (epidermal growth factor receptor)
- SAMD4A (sterile alpha motif domain containing 4A)
- FGFR1 (fibroblast growth factor receptor 1)
- VLDLR (very low density lipoprotein receptor)
- HNMT (histamine N-methyltransferase)
- ZCCHC14 (zinc finger CCHC-type containing 14)
- NF1 (neurofibromin 1)
- G3BP1 (G3BP stress granule assembly factor 1)
- TAPBP (TAP binding protein)
- PML (PML nuclear body scaffold)
- H1-3 (H1.3 linker histone, cluster member)
- ZMIZ2 (zinc finger MIZ-type containing 2)
- RARRES2 (retinoic acid receptor responder 2)
- SOX13 (SRY-box transcription factor 13)
- SGCG (sarcoglycan gamma)
- AMPD3 (adenosine monophosphate deaminase 3)
- ZNF428 (zinc finger protein 428)
- GRK5 (G protein-coupled receptor kinase 5)
- RGS12 (regulator of G protein signaling 12)
- PIGQ (phosphatidylinositol glycan anchor biosynthesis class Q)
- F2R (coagulation factor II thrombin receptor)
- SETD1B (SET domain containing 1B, histone lysine methyltransferase)
- HOXC8 (homeobox C8)
- RNASE2 (ribonuclease A family member 2)
- ALCAM (activated leukocyte cell adhesion molecule)
- PPM1F (protein phosphatase, Mg2+/Mn2+ dependent 1F)
- MEFV (MEFV innate immunity regulator, pyrin)
- FUT4 (fucosyltransferase 4)
- DAGLA (diacylglycerol lipase alpha)
- PLEKHO2 (pleckstrin homology domain containing O2)
- FBXO9 (F-box protein 9)
- KLHL22 (kelch like family member 22)
- DDX6 (DEAD-box helicase 6)
- DPYS (dihydropyrimidinase)
- CACNB2 (calcium voltage-gated channel auxiliary subunit beta 2)
- PIM2 (Pim-2 proto-oncogene, serine/threonine kinase)
- PTGDS (prostaglandin D2 synthase)
- JAK2 (Janus kinase 2)
- ALDH5A1 (aldehyde dehydrogenase 5 family member A1)
- SMPD2 (sphingomyelin phosphodiesterase 2)
- TGFB2 (transforming growth factor beta 2)
- PHLDB1 (pleckstrin homology like domain family B member 1)
- RCBTB2 (RCC1 and BTB domain containing protein 2)
- ZNF277 (zinc finger protein 277)
- UBXN1 (UBX domain protein 1)
- PPIA (peptidylprolyl isomerase A)
- VEZT (vezatin, adherens junctions transmembrane protein)
- ZBTB22 (zinc finger and BTB domain containing 22)
- SLC4A8 (solute carrier family 4 member 8)
- LINC00339 (long independently transcribed non-coding RNA 339)
- ACE2 (angiotensin converting enzyme 2)
- TIMM8A (translocase of inner mitochondrial membrane 8A)
- CHD3 (chromodomain helicase DNA binding protein 3)
- TRD (T cell receptor delta locus)
- SLC22A7 (solute carrier family 22 member 7)
- ELK3 (ETS transcription factor ELK3)
- SIVA1 (SIVA1 apoptosis inducing factor)
- IGHMBP2 (immunoglobulin mu DNA binding protein 2)
- TAF1 (TATA-box binding protein associated factor 1)
- DHRS12 (dehydrogenase/reductase 12)
- MON2 (MON2 regulator of endosome-to-Golgi trafficking)
- MTRF1L (mitochondrial translation release factor 1 like)
- LRRC8B (leucine rich repeat containing 8 VRAC subunit B)
- UBE3A (ubiquitin protein ligase E3A)
- ATOSB (atos homolog B)
- NKX3-2 (NK3 homeobox 2)
- IGHM (immunoglobulin heavy constant mu)
- SLC24A3 (solute carrier family 24 member 3)
- NGLY1 (N-glycanase 1)
- TAFAZZIN (tafazzin, phospholipid-lysophospholipid transacylase)
- GSK3A (glycogen synthase kinase 3 alpha)
- BTBD7 (BTB domain containing 7)
- SPTAN1 (spectrin alpha, non-erythrocytic 1)
- PCDHB3 (protocadherin beta 3)
- CLEC4E (C-type lectin domain family 4 member E)
- LZTR1 (leucine zipper like post translational regulator 1)
- SLCO4C1 (solute carrier organic anion transporter family member 4C1)
- PLPP3 (phospholipid phosphatase 3)
- CIDEC (cell death inducing DFFA like effector c)
- HLCS (holocarboxylase synthetase)
- AFG2B (AAA ATPase AFG2B)
- DCAF8 (DDB1 and CUL4 associated factor 8)
- RALGPS1 (Ral GEF with PH domain and SH3 binding motif 1)
- DLK2 (delta like non-canonical Notch ligand 2)
- TMC6 (transmembrane channel like 6)
- MC1R (melanocortin 1 receptor)
- SLC6A20 (solute carrier family 6 member 20)
- ARHGDIG (Rho GDP dissociation inhibitor gamma)
- NCR2 (natural cytotoxicity triggering receptor 2)
- NEB (nebulin)
- LTBP4 (latent transforming growth factor beta binding protein 4)
- KCNF1 (potassium voltage-gated channel modifier subfamily F member 1)
- ODAD2 (outer dynein arm docking complex subunit 2)
- TM2D1 (TM2 domain containing 1)

Decreased expression (99):
- PC (pyruvate carboxylase)
- MAFG (MAF bZIP transcription factor G)
- ADGRE5 (adhesion G protein-coupled receptor E5)
- TRPM4 (transient receptor potential cation channel subfamily M member 4)
- TBC1D19 (TBC1 domain family member 19)
- GBP2 (guanylate binding protein 2)
- GUSBP3 (GUSB pseudogene 3)
- PMCH (pro-melanin concentrating hormone)
- LYPD1 (LY6/PLAUR domain containing 1)
- RPRM (reprimo, TP53 dependent G2 arrest mediator homolog)
- EFHD2 (EF-hand domain family member D2)
- RPL13P5 (ribosomal protein L13 pseudogene 5)
- CORT (cortistatin)
- FKBP10 (FKBP prolyl isomerase 10)
- WASHC3 (WASH complex subunit 3)
- PCSK7 (proprotein convertase subtilisin/kexin type 7)
- CAMTA2 (calmodulin binding transcription activator 2)
- RASA2 (RAS p21 protein activator 2)
- ITPKC (inositol-trisphosphate 3-kinase C)
- MRPS2 (mitochondrial ribosomal protein S2)
- BTBD3 (BTB domain containing 3)
- GCNT2 (glucosaminyl (N-acetyl) transferase 2 (I blood group))
- LYRM9 (LYR motif containing 9)
- ST3GAL5 (ST3 beta-galactoside alpha-2,3-sialyltransferase 5)
- SLC25A21 (solute carrier family 25 member 21)
- USP27X (ubiquitin specific peptidase 27 X-linked)
- ELMO3 (engulfment and cell motility 3)
- HDAC4 (histone deacetylase 4)
- STAG3L4 (STAG3 cohesin complex component like 4 (pseudogene))
- RARS1 (arginyl-tRNA synthetase 1)
- CCDC28A (coiled-coil domain containing 28A)
- GIT1 (GIT ArfGAP 1)
- IREB2 (iron responsive element binding protein 2)
- G6PD (glucose-6-phosphate dehydrogenase)
- PRSS16 (serine protease 16)
- PES1 (pescadillo ribosomal biogenesis factor 1)
- MAPK3 (mitogen-activated protein kinase 3)
- STBD1 (starch binding domain 1)
- GTPBP2 (GTP binding protein 2)
- GNB1L (G protein subunit beta 1 like)
- ZNF574 (zinc finger protein 574)
- EIF5A2 (eukaryotic translation initiation factor 5A2)
- BBS7 (Bardet-Biedl syndrome 7)
- FBXO31 (F-box protein 31)
- ALKBH4 (alkB homolog 4, lysine demethylase)
- DPM3 (dolichyl-phosphate mannosyltransferase subunit 3, regulatory)
- C5AR2 (complement C5a receptor 2)
- TESC (tescalcin)
- ARHGEF16 (Rho guanine nucleotide exchange factor 16)
- KIAA0513 (KIAA0513)
- ECSIT (ECSIT signaling integrator)
- ATP8B2 (ATPase phospholipid transporting 8B2)
- TSPYL2 (TSPY like 2)
- CDK3 (cyclin dependent kinase 3)
- CAPG (capping actin protein, gelsolin like)
- SEMA4A (semaphorin 4A)
- CLDN15 (claudin 15)
- ERCC5 (ERCC excision repair 5, endonuclease)
- INSIG2 (insulin induced gene 2)
- NPM3 (nucleophosmin/nucleoplasmin 3)
- CRADD (CARD and death domain containing adaptor protein)
- CEMIP2 (cell migration inducing hyaluronidase 2)
- NUP62CL (nucleoporin 62 C-terminal like)
- RNASEL (ribonuclease L)
- LRFN3 (leucine rich repeat and fibronectin type III domain containing 3)
- SRD5A3 (steroid 5 alpha-reductase 3)
- CCDC47 (coiled-coil domain containing 47)
- EPB41L5 (erythrocyte membrane protein band 4.1 like 5)
- SHARPIN (SHANK associated RH domain interactor)
- ZBED8 (zinc finger BED-type containing 8)
- FOXRED2 (FAD dependent oxidoreductase domain containing 2)
- PLCB3 (phospholipase C beta 3)
- GATB (glutamyl-tRNA amidotransferase subunit B)
- BCORL1 (BCL6 corepressor like 1)
- H3C2 (H3 clustered histone 2)
- SMG1 (SMG1 nonsense mediated mRNA decay associated PI3K related kinase)
- APBB3 (amyloid beta precursor protein binding family B member 3)
- PSME2 (proteasome activator subunit 2)
- TRAPPC14 (trafficking protein particle complex subunit 14)
- BCL11B (BCL11 transcription factor B)
- RGP1 (RGP1 partner of RAB6A GEF complex)
- ZNF768 (zinc finger protein 768)
- IRF6 (interferon regulatory factor 6)
- C5 (complement C5)
- GABPA (GA binding protein transcription factor subunit alpha)
- ROBO1 (roundabout guidance receptor 1)
- GNL1 (G protein nucleolar 1)
- CIRSR (corepressor of RBPJ and splicing regulator)
- ZC3H3 (zinc finger CCCH-type containing 3)
- SLC9A1 (solute carrier family 9 member A1)
- NOC2L (NOC2 like nucleolar associated transcriptional repressor)
- PRR7 (proline rich 7, synaptic)
- ALG12 (ALG12 alpha-1,6-mannosyltransferase)
- TUBA3C (tubulin alpha 3c)
- RBM42 (RNA binding motif protein 42)
- SCML1 (Scm polycomb group protein like 1)
- SERPINF1 (serpin family F member 1)
- NKRF (NFKB repressing factor)
- KIF13B (kinesin family member 13B)

Gene set: cinoxacin-3463
